Experiment: NEUROG3 OE MOUSE GSE3653 CREEDSID GENE 2585 UP
Species: Mus musculus (genes given as human orthologs)
Database: ChEA3 benchmark signatures
Content: genes that go up after a single transcription factor is knocked out, knocked down or overexpressed (GEO study)

Genes (225):
ABRACL, ACTB, ACTR3, ADK, AHCY, AMOT, ASNS, ASNSD1, ATP5F1A, ATP5F1B, ATP5PB, ATP5PD, BEX2, BEX3, BTF3, CALM1, CALM2, CCT2, CCT4, CCT7, CCT8, CDC42EP4, CDK4, CDKN1C, CHTOP,
CNBP, CNIH1, CNN3, COX4I1, COX7A2, CRMP1, CST3, CYB5R1, CYCS, DBI, DDB1, DDX1, DDX17, DDX39B, DDX5, DEGS1, DLL3, DPYSL2, DSTN, EEF1A1, EEF1B2, EEF1G, EEF2, EIF3D, EIF3H,
EIF3I, EIF3M, EIF4B, EIF4G2, EOMES, F2R, F2RL1, FABP5, FAU, FKBP3, FLNA, FLNB, FMNL2, FN1, FST, FSTL1, FTH1, FYRD1, GARS1, GGA2, GJA1, GLRX3, GNAI2, GNAS, GOLM1,
GOT1, GRSF1, H3-3A, HES6, HMGA2, HMGB1, HMGB3, HMGN5, HNRNPA0, HNRNPA1, HNRNPA2B1, HNRNPAB, HNRNPH1, HSP90AB1, HSP90B1, ID1, IFITM1, IGF2, ILK, IMPDH2, IVNS1ABP, LDHA, LHPP, LIN28A, LRRC58,
LY6E, MAGED1, MARCKS, MARCKSL1, MATR3, MDH1, MDK, MEST, MORF4L1, MRFAP1, MTCH1, MTM1, MYH9, MYL6, NACA, NANOG, NDUFB11, NDUFS2, NEDD4, NEUROG3, NR1I4, NREP, NUCLEOLIN, NUTF2, OAT,
OAZ1, ODC1, P4HB, PAFAH1B3, PAICS, PCBP4, PDCD4, PEG3, PHC1, PHC2, PIM2, PKM, PLRG1, PMP22, POLR1C, POLR2K, POLR2M, PPID, PPP1CA, PPP1CB, PRDX2, PROM1, PRTG, PSMA4, PSMB7,
PTBP1, PTBP2, PXDC1, RACK1, RAN, RBBP7, RBM3, RBM7, RBMS1, RHEB, RNPS1, RPL10, RPL10A, RPL14, RPL19, RPL21, RPL22L1, RPL23A, RPL3, RPL36A, RPL39, RPL4, RPL7, RPLP0, RPN2,
RPS11, RPS17, RPS20, RPS24, RPS25, RPS26, RPS27L, RPS4X, RPS7, RTN3, SDHB, SELENOF, SEM1, SFXN1, SH3BGRL, SLC25A4, SMAD4, SNRPE, SNRPG, SNX5, SSRP1, STIP1, STMN1, SUMO2, TAX1BP3,
TBXT, TCEAL8, TCEAL9, TCP1, TEAD2, TMSB4X, TOMM20, TPM1, TPM4, TPT1, TRH, TSPAN3, TUBA1A, TUBB3, UBA1, UBE2E1, UQCRB, VCP, VDAC2, VDAC3, VIM, WASF1, WNT8A, YWHAE, YWHAQ
